Gene set: CPC006 MCF7 24H-trichostatin a-10.0
Species: Homo sapiens
Database: Enrichr library LINCS L1000 Chem Pert
Set type: genes differentially expressed after treatment with a drug or compound
Resource: https://clue.io/

Up-regulated or higher (319):
PTPN12, HLA-F-AS1, FRMD8, NAXD, ACADL, ALPI, ANP32A, RRAGA, CEP85, NFATC3, ENSA, PIN1P1, GALR2, PKP3, ADIPOR1, CCL19, CD38, MBNL2, ANKRA2, CDK13, ALAS1, CDKN2D, ABL1, NEU2, FBXO24,
EI24, ABCC3, KCNK7, ARHGAP12, ELP3, PGAP6, FBXL14, DPM2, TLR5, DHX38, ARL4C, FSHR, P2RX5, AKT1, TCP10L3, RAB3GAP2, CPB2, PROM1, ZWINT, LAMA3, HIGD1B, NOTCH1, TNFRSF25, DTL, ANK2,
KCTD14, BCL6, ARMC6, HNRNPH2, AKIRIN2-AS1, KRAS, TEAD3, DPT, DICER1, KLHL35, AKR1C2, DKK3, ADCYAP1, TBC1D1, SMYD3, PTGES, GNAI3, DDX56, AKAP17A, CDKN2A, KAT8, APOOL, HSPH1, LIMCH1, CMPK1,
RMC1, CCND2, KRT5, FEZ2, GSC2, DCUN1D4, PPP6R1, BATF, NOX4, MAP3K4, CRH, TEDC2, IFT122, FAS, DMTN, NUP188, UTP14A, LST1, CTSS, IGFALS, BHMT2, GTF2E2, GDF10, PAGR1, HOMER2,
CD300A, SDHAF3, ZNF91, CEP68, PNP, CARD8, ACOT9, AKR1C3, CD44, TRIM2, IL17RC, CLPX, ALDH7A1, HS2ST1, CACNA1D, CA12, IGF2R, RIPOR1, BBX, ATP6V0A2, NRXN2, PTN, ZNF492, ITPR1, AOX1,
CREBL2, ZNF813, CRYGB, CDS2, ABAT, FYN, IGHM, PLS1, ITGB4, ADAM17, CS, HSPA13, PTPRF, VCAM1, LHCGR, COLGALT2, CXCL10, LIG3, CD58, ERCC5, HFE, TMEM156, GRM1, ITGA2, NSG2,
LAMP2, ACAT2, BTF3P11, CPNE6, DHRS12, DDX52, PPP1R3D, CHRD, FRS2, ZXDB, FSHB, CTBP1, ABR, MIA2, ADARB1, CNPPD1, ABCC6, KCNJ5, ADSL, ARG1, MDH1, CCKBR, ELP4, CCNA2, APOE,
ADAM23, ACOX3, AMDHD2, CHMP4A, YBX1, FUT1, EPHA3, IGF1R, KCTD13, ZNF586, NFYA, DKFZP434A062, COL1A1, ACLY, H2AX, SLC17A7, DSG2, GATA2, CREG1, F10, EIF3B, CD3E, COPS7B, DAPK1, RELB,
APIP, HMGXB4, CLDND1, DST, GTF2H3, CDC20, ATRX, ANGPT2, ORC1, CRISP1, PTK2B, CCNA1, CACNA1F, TIMP2, RANBP3, CEP162, CBFA2T2, CLU, ETV2, BAIAP3, ITCH, FZR1, MEAK7, DTX2, ARHGAP28,
CCDC144A, AKAP9, ABCF3, GRK6, HSPA4, AHCY, TAF7L, KRIT1, PDGFRA, THAP12, DNMT3L, NR2F6, ARID4B, CDR2L, CDK10, DNAJC16, TAF9B, CD68, ACAD8, CALU, ECEL1, KATNA1, ANGEL2, COPS8, CINP,
BAP1, SNHG20, CHIT1, CRYGA, ANGPTL2, AURKA, GRN, KCNK1, OGFRL1, CRYGC, ANGPTL4, BCL7C, ADAM22, GPR137B, ZNF516, MCUR1, KDM6A, TRPM3, ZNF862, EXOC7, GADD45A, DLGAP1, ARHGAP11A, SRCAP, ZWILCH,
ANXA9, NUP62, HAB1, KIR3DL1, C2CD2L, NOP14-AS1, EDEM3, PPP2R3B, DCTD, CTNNA1, CASQ2, FAM53C, PRPF18, CYP39A1, CD163, KCNF1, PACSIN3, ATF7IP, BNIP3, AQP4, MLF1, ATP6V0A1, CFH, LEPR, CSF2,
EN2, CCT6A, SPP1, COL18A1, VWA7, CXCR6, MPIG6B, BTD, CCNJL, APLP1, EID1, BIN3-IT1, CAPN1, SNX6, TAF1A, DYRK2, MAPKBP1, BEST2, MXI1

Down-regulated or lower (329):
ADAMTS6 FGFR2 EIF4G1 FOXD2 ZNF84 EIF3K DEGS1 EIF4A1 BMP5 SMNDC1 TMCO1 ZRSR2 AP3S2 COL5A1 EED UTP25 MSX1 ARID4B CSPG5 GPR25 ARHGAP25 ASMT ATP9A FRYL CACNG2
GPR65 HMG20B TNFRSF11B DUSP10 CD4 CYB5B CASP10 CCNT2 SPTAN1 DCAF7 PPP1CA CD7 DDX43 CCHCR1 CXCR1 RAB3GAP1 AFF1 CLCNKB DTNA ARHGAP32 GCNT1 ADSL MSH6 POLR1HASP APEH
CAMK2B COL19A1 CDC42EP2 GOSR1 FBXO21 ITGB2 DKK3 DIMT1 NR3C1 CAPN2 USP14 ADAM12 ACTN2 P3H2 FKBP1A RRN3P1 ADRA1A DPF2 ATP5MG BAG3 CD3G BMP4 GRIN1 URI1 ADGRA2
FZD1 LINC01565 MACF1 MNAT1 IKBKE COBLL1 NUSAP1 FGB FRZB AIPL1 ADAM11 CAST AASDHPPT ACTB COPS2 FRMPD1 ZNF93 AGXT QARS EDF1 ZNHIT1 STAT5B DNAJC4 ASAH1 CTRL
ARHGAP35 ARL6IP4 SYNE2 CGGBP1 ADD3 FBXO42 APAF1 IFNA10 PLK1 CDC14A APOBEC3G DVL2 GLRX3 EVX1 GNPAT GPR161 CCZ1 SLF2 MYO10 VAV3 POP4 SLC25A46 LRCH1 CACNA1I NDUFS2
COX7A2 SHB NPRL3 ASB8 DAXX ADCY1 IL6ST CRIM1 GORASP2 COL4A3 ADGRB1 ARHGEF12 KNG1 ATP2B3 ZNRF4 CEP57 GLUD2 EPHA3 HR44 AOPEP FBXO11 CBX3 KLF15 CLTB ELK3
EHMT1 EFCAB14 RFX5 DNAH17 CHKB CSTF2T CD44 DNAJB5 CBS CELSR1 CD80 CALML3 ARL2BP NPAS2 BCL6 FUT9 RPS2 CRYBB1 CLEC4M COPB2 LAMP1 CHD7 GATA3 AARS1 CHRNA4
UBE2L6 HCG4 DNAJA2 CALHM2 GABRA5 ACTR2 JPT2 BTN3A1 WIPF2 TLN2 FERMT2 NENF CRB1 ADAM5 ZPBP ATP6V1A BAZ2A CCL5 DDR1 ACO2 FBLN2 CTTN AGER P2RY13 HLA-DMA
CNTN2 PCM1 APPBP2 NOSIP BCL2L10 DBP UBE3C GGCX ATXN7L1 TSPAN3 CLIC3 ATP8B4 ASGR1 CROCC BLK CIRBP PUM2 KCNK5 HFE DUSP4 CNNM1 ANXA5 CALY AKAP13 TAF6
RPN1 CAPZB EPS8L3 CD207 MOG DUSP3 NCK2 ACTN4 RAC2 DSCC1 IGF2R DGCR6L FUBP1 AMD1 DSP ARHGEF17 CHD3 CCT8L2 POLD4 CACNA2D1 GFI1B ARMC8 NUP133 HS3ST3A1 HAUS5
GPR37L1 GAPDH GLOD4 EYA2 POLG2 EDA FDFT1 ZNF839 ZMYM2 IKZF1 DHTKD1 NR0B2 FAM13A LYRM1 ARHGEF15 CASK CDH18 ATP2A3 BMP7 OXA1L CABIN1 ATP6V1D DUS1L CCL18 GRM4
ALDOC HILPDA CMKLR1 PMS2P1 CCDC93 CES3 APBB2 TOP2A CNOT7 ATP2C1 MYL9 ADGRE3 BAHD1 EVI2B MYO1F ANKRD27 CYP1A1 ADCY2 ASB1 ARAP2 CCDC88A ELK4 ERAP1 CLINT1 ASPN
CDKL5 TCERG1 DIPK2B CCNH CGA EIF2AK1 NIPSNAP1 CD6 AGK GAL TRAPPC6A HEATR1 BLCAP CD47 FBRS B3GALT1 EPB41L1 IL1A POU2F2 CYLD AIP CLCA1 CR2 CSNK2A1 GTF2H5
GPATCH3 ZC2HC1C COA1 ACTR5
